metoprolol
Homo sapiens, DSigDB

Evidence: expression signature from Connectivity Map microarrays

Down in HL60 cells (107):
PRDM13 PRRC2C YY1 TSR1 GMCL1 GTF3C3 QTRT1 MAT2A SMARCA4 GIGYF2 ARIH1 RRN3P2 TRMT2B UBA6 HSPA1B DCTN5 TPD52 XPO7 PAPOLA RRN3P1 ERLIN1 SNORA67 USP10 PRR3 PRP4K
MACIR NNT GATD3 SLC39A6 ATF7IP ITPR1 KPNA1 NXT2 BAG2 RAD1 RAB2A CD46 NTAQ1 NSUN3 NUCKS1 RNASEH2B TADA2A NEAT1 RRN3 MFNG FXR1 DNA2 HSPA1A ZWILCH UBE2N
RRM1 ELOA SLC61A1 SNORA48 TMEM33 FOXN3 YWHAE MIR612 PLPBP SRSF6 EIF4A1 NUP98 CALU RPL37A ANKRD46 SERPINB10 CEP76 RFX5 HDDC2 PREPL KDM3B SNORD10 ARPP19 ABR SOCS5
ERCC3 ALDH5A1 ALG6 FUT7 DDX3X NOTCH2 MARCHF5 PDLIM5 MYCBP UBE3B API5 PTPN11 PKP4 TSN LGR4 IDE RANGAP1 CNOT8 TMPO UBE2B DDX18 UBXN7 GLS TFCP2 ATP13A3
SEPTIN2 AGPS COPS8 TM9SF1 RAB22A ARL1 GJA9-MYCBP

Up in HL60 cells (45):
AKAP5, AZGP1, C3, CCL2, CCL21, CD14, CSHL1, CYP2U1, EBF2, FCGR2B, FGFR2, FN1, GPNMB, GRM1, GRM4, GRM8, HESX1, IL2, KCNJ9, LAMB4, MUC5AC, MYH3, NCF1, NCF1B, NCF1C,
NMUR1, PPP1R2C, PRB1, RBPMS, RPL21, RPL21P28, RPL27A, RPL37A, RPS11, S100A12, S100A9, SEMA6A, SNORA27, SNORD102, SP100, SPANXB1, SPSB1, TRPC7, VSIG4, XYLB

Up in MCF7 cells (1):
- IRF9 (interferon regulatory factor 9)

Down in PC3 cells (6):
- ATXN7L3B (ataxin 7 like 3B)
- DHX9 (DExH-box helicase 9)
- EIF5A (eukaryotic translation initiation factor 5A)
- IL6ST (interleukin 6 cytokine family signal transducer)
- LINC00273 (long independently transcribed non-coding RNA 273)
- PSD3 (pleckstrin and Sec7 domain containing 3)

Up in PC3 cells (7):
IFI44L, IFIT1, IRF9, MX1, OAS1, OAS2, ZNF652
